Gene list: CRCGN014_HEPG2_24H:H22
Species: Homo sapiens
Database: Harmonizome dataset Carcinogenome Chemical Perturbation Carcinogenicity Signatures
Description: dimpylate 20.91 um perturbation at 24 h in HEPG2 (Carcinogenome)
Set type: small molecule perturbation
Association: gene-small molecule perturbation associations by differential expression of gene following small molecule perturbation
Measurement: gene expression by L1000 assay

Increased expression (25):
- BPHL (biphenyl hydrolase like)
- RRS1 (regulator of ribosome synthesis 1)
- PTK2 (protein tyrosine kinase 2)
- STK10 (serine/threonine kinase 10)
- P4HTM (prolyl 4-hydroxylase, transmembrane)
- PNKP (polynucleotide kinase 3'-phosphatase)
- SYNE2 (spectrin repeat containing nuclear envelope protein 2)
- UBQLN2 (ubiquilin 2)
- CYCS (cytochrome c, somatic)
- MCOLN1 (mucolipin TRP cation channel 1)
- HERC6 (HECT and RLD domain containing E3 ubiquitin protein ligase family member 6)
- EGF (epidermal growth factor)
- BACE2 (beta-secretase 2)
- EVL (Enah/Vasp-like)
- H2BC12 (H2B clustered histone 12)
- AMDHD2 (amidohydrolase domain containing 2)
- RPP38 (ribonuclease P/MRP subunit p38)
- CEBPD (CCAAT enhancer binding protein delta)
- AOC3 (amine oxidase copper containing 3)
- NUDT9 (nudix hydrolase 9)
- CXCL14 (C-X-C motif chemokine ligand 14)
- VAV3 (vav guanine nucleotide exchange factor 3)
- OGDH (oxoglutarate dehydrogenase)
- MAPKAPK5 (MAPK activated protein kinase 5)
- NPDC1 (neural proliferation, differentiation and control 1)

Decreased expression (33):
TRIB3, SLC7A5, ZNF586, CDC20, UBE3C, TLR4, ADI1, MAPK13, PPP2R3C, UGDH, IARS2, GTPBP8, KDM3A, IDH1, DUSP11, ITGAE, NRIP1, HYOU1, CCNB2, TUBB6, HSD17B11, RPS5, OXA1L, SNX11, RFC2,
ICAM3, SYNGAP1, ALDH7A1, NUP62, TM9SF3, CAB39, UIMC1, NAALADL1
